# BRD-K67442425

Organism: Homo sapiens
Source: Harmonizome dataset LINCS L1000 CMAP Chemical Perturbation Consensus Signatures
Set type: small molecule perturbation
Association: gene-small molecule associations by differential expression of gene following small molecule perturbation
Measurement: gene expression by L1000 assay

Increased expression (205):
BRD3OS, BIRC5, ANAPC2, NME1, LEP, ABHD14A, ERH, NOL10, FOXE1, GTPBP8, LILRP2, FANCA, RMND5B, CDKAL1, SENP3, SPATA7, ZNF79, MRGBP, ZNF155, ERAL1, LYRM4, CADM4, C12orf43, TSN, CIAO1,
ASB13, GATD3, GRTP1, MRPS14, PFDN5, TMEM223, GINS1, EIF3L, ZNF76, NEFH, GABRG2, CDKN3, ETFB, METTL1, ZP2, THOC5, KLHDC8A, TFDP3, NCBP2, MT1HL1, CDHR5, DENND2B, SMARCD3, GPS1, NREP,
ZSCAN9, MARCKSL1, CCDC57, VPS72, ABCG2, CHKB, PCGF2, GAS2L1, GRK6, ERCC1, VENTX, IMPG2, BANF1, NOVA1, HSBP1, ANGPT1, PAK1IP1, ELP5, TIMP4, CDC7, SLC25A10, TMEM147-AS1, PATZ1, WDR6, RANBP1,
BAALC, OSGEP, PDSS2, ERI3, ZNF395, PHB2, SRSF3, GRWD1, ACOX2, C10orf88, MCRS1, TMEM177, CNGA1, ZNF614, SNRNP40, ZSCAN12, DDX31, RPGRIP1, MRPL58, TAF1B, CLEC2D, GFRA1, TDRD1, PRDM9, COX16,
GSR, OXLD1, RAD51D, INHBB, PDLIM1, PSMB6, SPATA6, SLC3A1, SLC50A1, DRG2, TP53AIP1, ARF3, HOXA10, MT1H, HSPB6, TAF13, SFXN1, SNRPN, SPATA20, FKBP4, B4GALT7, NCAPG, TRPC3, VAMP4, PLAAT2,
RNASEH2A, GATB, RIT2, CZIB, SFI1, KRT12, BCO1, TLE2, INSL3, NFYC, LGI1, DNMT3L, P2RX6, IGFBP7, PTPRK, CDADC1, EMC9, CSNK1D, DNM1, MAP3K20, NIPSNAP1, PIAS2, ZNF35, NDRG3, TSPAN15,
NAGLU, ADSL, PPP2R1A, ZNF248, RPL23AP7, NOL12, AKIP1, CIAO3, CDH18, SURF2, SHOX2, SMARCB1, VPS37B, PSMB3, TOE1, CYP2A13, KIF18B, EYA4, GFER, EXOSC2, OPRPN, CNNM3, C17orf75, SNRPE, F12,
IPO9, NIP7, AGL, VANGL1, SRSF6, ITGAE, MRTO4, POGLUT2, COQ4, ETV1, PFAS, EMC1, NDUFB7, PTMA, S100A13, KCNJ3, ORAI2, KRT24, PES1, POLR2F, WNT16, AP4S1, ASPSCR1, CYBC1, SLC2A8,
GEMIN2, SLC1A7, CDK4, TXN2, PCGF1

Decreased expression (192):
PTTG1IP EFNA1 CD46 PSIP1 EPRS1 PPP2CA UBE2A MTDH CDC37L1 ARPC2 HSD17B12 CAB39 N4BP1 TBC1D4 TJP2 TMEM87A WAPL VAMP7 GM2A TAP2 ZNF451 FNBP1 LAMP2 ISOC1 SH3BP5
PIK3R4 RBBP6 SEM1 SRPK1 RCL1 WDR26 GAREM1 HSP90B2P ST6GALNAC5 SYPL1 TAP1 KHDC4 TCAF1 SLBP ZC3H13 LGR5 NFIL3 THOC2 GFPT1 PICALM NPTN SEMA4A CDK2 CDR2 BNIP2
MAP2K1 RCOR1 ARIH1 TOP1 MBNL2 HAND2 BAMBI MTO1 SRD5A1 IGF2R SERPINI1 DYNC1LI1 EPYC WNK1 ACSL3 COPB1 CEP55 SLC9A6 TIPARP PSPC1 SH3BP4 CHCHD7 ATP2C1 CDC5L C9orf78
KDSR COL5A2 PGR RGS2 BICD2 TNKS2 SLC38A1 IL33R ZFAND5 CAPN3 CUL3 CDK7 STK25 CDK13 SERINC1 FAM53C TOR1B ZFC3H1 CCT3 CEL PDIA3 WNT2 PRSS1 OPN3 MOXD1
EXOC6B NDEL1 PFDN2 SH3YL1 STAM PDE4DIP WARS1 TMEM131L ITGB5 CRLF1 RNF6 RSRP1 PITRM1 THAP9-AS1 MTHFD2 NT5DC3 FMOD TRIP12 CDK17 PAPSS1 STRN KCNMB3 BCL10 PTPRN OSBP
SDF2L1 WIF1 MUC5B SLC38A2 COPS8 ZBTB11 PPP2R2A TOX3 PANX1 SNAP23 MAN2A1 DCTD LRRFIP1 SIAH2 GLO1 ST14 TAX1BP1 URGCP FSCN1 HDAC5 TRPM4 ADAMTS1 COBLL1 HLA-DQB2 CPNE3
CCND3 PPP1R16B TNFAIP3 UVRAG EMC7 SLC28A3 HDLBP PGBD5 LTA4H RBM15 XPOT LAMP3 HECA RIOK2 NCK1 NKX2-2 CSN2 HSPA2 RNF111 PPP1R7 MORC3 CDKN2D IQCB1 FCHSD2 SETD3
PCDH17 DAPK1 STX3 CD200 YTHDF3 NPC1 TDRD7 PHF20L1 NPAT CHIA EMC2 RIPK2 CLEC1B ZDHHC11 HAND2-AS1 KDM6A HTATSF1
